Organism: Homo sapiens
Source: Enrichr library LINCS L1000 Chem Pert
Set type: genes differentially expressed after treatment with a drug or compound
Resource: https://clue.io/

Up-regulated or higher (193):
ACKR3, ADAM9, ADAMTS1, ADH1B, ADIRF, ADM, ALB, ALDH1A3, ALDH5A1, ALDH6A1, ALPL, AMFR, AMOTL2, ANKRD12, ANKRD36B, AP3S1, AQP1, ARAP2, ARL4C, ARPP19, ASAH1, ATF3, ATG12, BAMBI, BCL6,
BMP2, CA4, CALD1, CAMLG, CAST, CCL20, CCL4, CCN1, CCN2, CD163, CD52, CDK5R1, CDKN1A, CFD, CFI, CHI3L1, CLEC2B, CLU, CPE, CPM, CSRP2, CTSB, CTSL, CTSS, CXCL2,
CYBB, CYP4B1, DEFA4, DLX5, DMXL2, DNASE1L3, DSG2, DST, DUSP1, ECM1, EGR1, EGR3, EIF5A, ELANE, ENPP2, EPAS1, EPHX1, F13A1, FAH, FBLN1, FHL1, FKBP1B, FOS, FOSB, GABARAPL1,
GADD45B, GATAD1, GEM, GLUL, GPM6A, GPM6B, GSDME, GULP1, GUSBP3, H1-2, H2BC21, H2BC4, H2BC8, HDAC9, HLA-DQA1, HMGN5, HMOX1, ID1, ID4, IDS, IER3, IFITM1, IFT25, IGFBP7, IL1R1,
JAG1, KCNK1, KLF10, KLF4, KYNU, LAMP1, LAMP2, LBH, LDOC1, LGALS3, LITAF, LUC7L3, MAFB, MAFF, MAP1LC3B, MAP3K8, MCTP1, MEG3, MIR22HG, MME, MMP10, MMP9, MT1F, MT1M, MT1X,
MXI1, MXRA7, MYO5A, NPIPB3, NR3C1, NR4A2, NTAN1, ORM1, PDE2A, PDGFRA, PDK4, PDZD2, PLTP, PROS1, PRSS21, PTN, RAB11FIP1, RAB31, RAP2C, RB1CC1, RBP4, REL, RGCC, RHOB, RIOK3,
RND3, RNF11, RNMT, RPS6KA2, SAMD4A, SAT1, SCGB2A1, SCPEP1, SDC2, SELENOP, SEPTIN4, SERPINF1, SFRP4, SH3BGRL, SH3YL1, SHANK2, SLC25A36, SLC6A8, SMAD3, SNAI2, SNX10, SOD2, ST13, STK26, TACC1,
TCL1A, TFPI2, TNFAIP3, TRIB1, TRIB2, TSPAN12, TSPAN7, TTC3, TUBB2B, TUSC3, TWIST1, VEGFA, WIF1, WSB1, YPEL5, YWHAZ, ZNF264, ZNF91

Down-regulated or lower (95):
- AGR2 (anterior gradient 2, protein disulphide isomerase family member)
- AKR1B10 (aldo-keto reductase family 1 member B10)
- ARFIP2 (ARF interacting protein 2)
- ASCC3 (activating signal cointegrator 1 complex subunit 3)
- ATF5 (activating transcription factor 5)
- ATP1B1 (ATPase Na+/K+ transporting subunit beta 1)
- AURKA (aurora kinase A)
- BZW2 (basic leucine zipper and W2 domains 2)
- CANT1 (calcium activated nucleotidase 1)
- CCNA2 (cyclin A2)
- CCNB1 (cyclin B1)
- CCNB2 (cyclin B2)
- CDC123 (cell division cycle 123)
- CDC20 (cell division cycle 20)
- CDC25B (cell division cycle 25B)
- CDC6 (cell division cycle 6)
- CHST2 (carbohydrate sulfotransferase 2)
- COASY (Coenzyme A synthase)
- CSE1L (chromosome segregation 1 like)
- DKK1 (dickkopf Wnt signaling pathway inhibitor 1)
- EAPP (E2F associated phosphoprotein)
- EIF5A (eukaryotic translation initiation factor 5A)
- EMG1 (EMG1 N1-specific pseudouridine methyltransferase)
- ENC1 (ectodermal-neural cortex 1)
- ERBB2 (erb-b2 receptor tyrosine kinase 2)
- FAM111A (FAM111 trypsin like peptidase A)
- FBL (fibrillarin rRNA 2'-O-methyltransferase)
- FCGBP (Fc gamma binding protein)
- FEN1 (flap structure-specific endonuclease 1)
- G3BP1 (G3BP stress granule assembly factor 1)
- GALE (UDP-galactose-4-epimerase)
- GPX2 (glutathione peroxidase 2)
- GRWD1 (glutamate rich WD repeat containing 1)
- H2AX (H2A.X variant histone)
- HMGCS1 (3-hydroxy-3-methylglutaryl-CoA synthase 1)
- HNRNPAB (heterogeneous nuclear ribonucleoprotein A/B)
- HSPA8 (heat shock protein family A (Hsp70) member 8)
- IGKV1-5 (immunoglobulin kappa variable 1-5)
- IGL (immunoglobulin lambda locus)
- IMP3 (IMP U3 small nucleolar ribonucleoprotein 3)
- ITGA6 (integrin subunit alpha 6)
- KEAP1 (kelch like ECH associated protein 1)
- KRT18 (keratin 18)
- LASP1 (LIM and SH3 protein 1)
- LIPG (lipase G, endothelial type)
- LSM6 (LSM6 homolog, U6 small nuclear RNA and mRNA degradation associated)
- LTF (lactotransferrin)
- MGAT2 (alpha-1,6-mannosyl-glycoprotein 2-beta-N-acetylglucosaminyltransferase)
- MRPL12 (mitochondrial ribosomal protein L12)
- MRPL17 (mitochondrial ribosomal protein L17)
- MRPS2 (mitochondrial ribosomal protein S2)
- MRPS30 (mitochondrial ribosomal protein S30)
- MUC5B (mucin 5B, oligomeric mucus/gel-forming)
- NIPA2 (NIPA magnesium transporter 2)
- NOP56 (NOP56 ribonucleoprotein)
- PCNA (proliferating cell nuclear antigen)
- PHB1 (prohibitin 1)
- PLK1 (polo like kinase 1)
- POLE2 (DNA polymerase epsilon 2, accessory subunit)
- POP4 (POP4 ribonuclease P/MRP subunit)
- PPFIBP2 (PPFIB scaffold protein 2)
- PRC1 (protein regulator of cytokinesis 1)
- PSME3 (proteasome activator subunit 3)
- PTBP1 (polypyrimidine tract binding protein 1)
- REXO2 (RNA exonuclease 2)
- RPS11 (ribosomal protein S11)
- RRM1 (ribonucleotide reductase catalytic subunit M1)
- SCAND1 (SCAN domain containing 1)
- SF3B3 (splicing factor 3b subunit 3)
- SHQ1 (SHQ1, H/ACA ribonucleoprotein assembly factor)
- SKP2 (S-phase kinase associated protein 2)
- SLC16A3 (solute carrier family 16 member 3)
- SLN (sarcolipin)
- SNRPB (small nuclear ribonucleoprotein polypeptides B and B1)
- SPDL1 (spindle apparatus coiled-coil protein 1)
- SPINK1 (serine peptidase inhibitor Kazal type 1)
- SUV39H1 (SUV39H1 histone lysine methyltransferase)
- SYNCRIP (synaptotagmin binding cytoplasmic RNA interacting protein)
- TACC3 (transforming acidic coiled-coil containing protein 3)
- TAF15 (TATA-box binding protein associated factor 15)
- TCN1 (transcobalamin 1)
- TFF1 (trefoil factor 1)
- TMEM97 (transmembrane protein 97)
- TMPO (thymopoietin)
- TNFRSF11B (TNF receptor superfamily member 11b)
- TRAPPC3 (trafficking protein particle complex subunit 3)
- TRAPPC4 (trafficking protein particle complex subunit 4)
- TSPAN8 (tetraspanin 8)
- TUBB4B (tubulin beta 4B class IVb)
- UBE2C (ubiquitin conjugating enzyme E2 C)
- UBE2S (ubiquitin conjugating enzyme E2 S)
- UMPS (uridine monophosphate synthetase)
- VRK1 (VRK serine/threonine kinase 1)
- XBP1 (X-box binding protein 1)
- ZDHHC6 (zDHHC palmitoyltransferase 6)

Gene set: LJP005 HT29 24H-PF-431396-10
